BRD-K91263825_-666_MCF7_6.0_h_10.0_um
Homo sapiens, Harmonizome dataset LINCS L1000 CMAP Signatures of Differentially Expressed Genes for Small Molecules

Set type: small molecule perturbation
Association: gene-small molecule associations by differential expression of gene following small molecule perturbation
Measurement: gene expression by L1000 assay

Increased expression (59):
1060P11.3, ACLY, ACSL3, AFF1, AKAP12, AKR1B10, ALDH3A1, ALDOC, ANKRD10, CA2, CAV1, CDKN1A, CLIC4, CXCL13, CXCL9, CYP51A1, DBI, DDIT4, DHCR7, DUSP4, DUSP5, FADS1, FADS2, FASN, FASTKD5,
FDFT1, FDPS, FGB, FGL2, GLUL, GPX3, H1-0, HERPUD1, HMGCR, HMGCS1, HPGD, IDI1, IL32, INSIG1, LDLR, LSS, ME1, MSMO1, NPC1, NTS, PRKCQ, RHOB, RNF167, RUFY3, S100A7,
SCD, SCGB2A2, SLC2A6, SMARCC1, SQLE, TCF4, TIMP1, UGCG, VCAN

Decreased expression (27):
ABL1, AMIGO2, AUTS2, BPHL, CADM1, CPE, CXADR, DDX3Y, EPB41L4B, FCGBP, ID1, ID3, IFI6, KDM5D, KRT17, LCP1, MECOM, MMP12, OLFM4, PAEP, POLD4, RPS4Y1, RRP8, SLC6A14, SORL1,
TMEM158, TREM1
